Organism: Homo sapiens
Source: Harmonizome dataset LINCS L1000 CMAP Signatures of Differentially Expressed Genes for Small Molecules
Set type: small molecule perturbation
Association: gene-small molecule associations by differential expression of gene following small molecule perturbation
Measurement: gene expression by L1000 assay

Increased expression (23):
- NT5E (5'-nucleotidase ecto)
- IFIT1 (interferon induced protein with tetratricopeptide repeats 1)
- TTC39A (tetratricopeptide repeat domain 39A)
- CHI3L1 (chitinase 3 like 1)
- HSPB8 (heat shock protein family B (small) member 8)
- SNHG32 (small nucleolar RNA host gene 32)
- OAS1 (2'-5'-oligoadenylate synthetase 1)
- FTH1 (ferritin heavy chain 1)
- H2BC5 (H2B clustered histone 5)
- LDHB (lactate dehydrogenase B)
- TTN (titin)
- NTS (neurotensin)
- ARHGEF2 (Rho/Rac guanine nucleotide exchange factor 2)
- ALDH1A2 (aldehyde dehydrogenase 1 family member A2)
- MALL (mal, T cell differentiation protein like)
- HSPA8 (heat shock protein family A (Hsp70) member 8)
- UCHL1 (ubiquitin C-terminal hydrolase L1)
- NKX2-1 (NK2 homeobox 1)
- H2BC12 (H2B clustered histone 12)
- XIST (X inactive specific transcript)
- SFTPB (surfactant protein B)
- H2BC12L (H2B clustered histone 12 like)
- TMED3 (transmembrane p24 trafficking protein 3)

Decreased expression (52):
1060P11.3 ACTN1 ADA2 ADRB2 AEBP1 AK4 AKAP12 ASPN C1QA C1R C1S CCR5 CLC CST7 F3 FABP5 FLNA GPM6B GREM1 H1-0 HOXB2 HSP90B1 IGHD IGKC IGKV4-1
IGL IL2RG IL32 JCHAIN LYZ MAMLD1 MCL1 MT1F MT1G MT1H MT1X MXRA7 NR2F1 OLFM4 PFKFB3 PHLDA1 PSTPIP2 RPL37A RPL38 RPS4Y1 SDC2 SLC5A6 SOX9 TAGLN THBS1
VSNL1 ZFP36L2

Gene set: BRD-A39996500_radicicol_BT20_24_h_0.04_um
